Organism: Homo sapiens
Source: Harmonizome dataset CMAP Signatures of Differentially Expressed Genes for Small Molecules
Set type: small molecule perturbation
Association: gene-small molecule associations by differential expression of gene following small molecule perturbation
Measurement: gene expression by microarray

Increased expression (100):
- ARNT (aryl hydrocarbon receptor nuclear translocator)
- EVA1B (eva-1 homolog B)
- KLHL22 (kelch like family member 22)
- UBQLN4 (ubiquilin 4)
- ACTN1 (actinin alpha 1)
- OSBPL7 (oxysterol binding protein like 7)
- MARK4 (microtubule affinity regulating kinase 4)
- SRSF7 (serine and arginine rich splicing factor 7)
- LATS1 (large tumor suppressor kinase 1)
- ZNF589 (zinc finger protein 589)
- RAB40C (RAB40C, member RAS oncogene family)
- SOX2 (SRY-box transcription factor 2)
- STXBP5L (syntaxin binding protein 5L)
- DPF1 (double PHD fingers 1)
- WNT16 (Wnt family member 16)
- EGR3 (early growth response 3)
- ZNF343 (zinc finger protein 343)
- IL11 (interleukin 11)
- CACNA2D2 (calcium voltage-gated channel auxiliary subunit alpha2delta 2)
- ZNF230 (zinc finger protein 230)
- SLCO1C1 (solute carrier organic anion transporter family member 1C1)
- LAMP1 (lysosome associated membrane protein 1)
- ARSD (arylsulfatase D)
- ATG10 (autophagy related 10)
- COL2A1 (collagen type II alpha 1 chain)
- FGD1 (FYVE, RhoGEF and PH domain containing 1)
- UBE3A (ubiquitin protein ligase E3A)
- KRT17 (keratin 17)
- TRIM10 (tripartite motif containing 10)
- ZBTB18 (zinc finger and BTB domain containing 18)
- RAB33A (RAB33A, member RAS oncogene family)
- SPAG8 (sperm associated antigen 8)
- FHIT (fragile histidine triad diadenosine triphosphatase)
- FBXO41 (F-box protein 41)
- RTEL1 (regulator of telomere elongation helicase 1)
- HFE (homeostatic iron regulator)
- LAMC2 (laminin subunit gamma 2)
- CNTFR (ciliary neurotrophic factor receptor)
- DNMT3A (DNA methyltransferase 3 alpha)
- HCAR3 (hydroxycarboxylic acid receptor 3)
- CALCR (calcitonin receptor)
- NPTX2 (neuronal pentraxin 2)
- SPN (sialophorin)
- HIC2 (HIC ZBTB transcriptional repressor 2)
- DTNA (dystrobrevin alpha)
- WHRN (whirlin)
- HLA-DOA (major histocompatibility complex, class II, DO alpha)
- FGFR4 (fibroblast growth factor receptor 4)
- DHRS7 (dehydrogenase/reductase 7)
- CA1 (carbonic anhydrase 1)
- CHRNA3 (cholinergic receptor nicotinic alpha 3 subunit)
- AHSP (alpha hemoglobin stabilizing protein)
- EPHB2 (EPH receptor B2)
- KIF21B (kinesin family member 21B)
- MUC5B (mucin 5B, oligomeric mucus/gel-forming)
- EFNB3 (ephrin B3)
- FEZ1 (fasciculation and elongation protein zeta 1)
- SPPL2B (signal peptide peptidase like 2B)
- USP53 (ubiquitin specific peptidase 53)
- SPON1 (spondin 1)
- IL1RN (interleukin 1 receptor antagonist)
- WSCD1 (WSC domain sialate O sulfotransferase 1)
- PFKFB2 (6-phosphofructo-2-kinase/fructose-2,6-biphosphatase 2)
- TAPBP (TAP binding protein)
- DTNB (dystrobrevin beta)
- OCLM
- DRICH1 (aspartate rich 1)
- NBL1 (NBL1, DAN family BMP antagonist)
- XRCC6 (X-ray repair cross complementing 6)
- KSR1 (kinase suppressor of ras 1)
- B3GNT4 (UDP-GlcNAc:betaGal beta-1,3-N-acetylglucosaminyltransferase 4)
- NAB2 (NGFI-A binding protein 2)
- PLCD1 (phospholipase C delta 1)
- FLRT2 (fibronectin leucine rich transmembrane protein 2)
- COL5A2 (collagen type V alpha 2 chain)
- PON1 (paraoxonase 1)
- TJAP1 (tight junction associated protein 1)
- WDR62 (WD repeat domain 62)
- SLCO1B1 (solute carrier organic anion transporter family member 1B1)
- SH2D1A (SH2 domain containing 1A)
- CYP4F2 (cytochrome P450 family 4 subfamily F member 2)
- TCEAL9 (transcription elongation factor A like 9)
- ADM (adrenomedullin)
- APBA1 (amyloid beta precursor protein binding family A member 1)
- MEGF6 (multiple EGF like domains 6)
- MDM2 (MDM2 proto-oncogene)
- FRMD4B (FERM domain containing 4B)
- H3C11 (H3 clustered histone 11)
- HLA-J (major histocompatibility complex, class I, J (pseudogene))
- HSD3B1 (hydroxy-delta-5-steroid dehydrogenase, 3 beta- and steroid delta-isomerase 1)
- POMT2 (protein O-mannosyltransferase 2)
- KCNK2 (potassium two pore domain channel subfamily K member 2)
- DDX51 (DEAD-box helicase 51)
- FSTL3 (follistatin like 3)
- MAP3K8 (mitogen-activated protein kinase kinase kinase 8)
- MEF2C (myocyte enhancer factor 2C)
- DOC2B (double C2 domain beta)
- FBLN1 (fibulin 1)
- APAF1 (apoptotic peptidase activating factor 1)
- GABRB2 (gamma-aminobutyric acid type A receptor subunit beta2)

Decreased expression (98):
- ADTRP (androgen dependent TFPI regulating protein)
- AHNAK2 (AHNAK nucleoprotein 2)
- AKR1B1 (aldo-keto reductase family 1 member B)
- ARID3B (AT-rich interaction domain 3B)
- C19orf73 (chromosome 19 open reading frame 73)
- CCDC134 (coiled-coil domain containing 134)
- CDK6 (cyclin dependent kinase 6)
- CGREF1 (cell growth regulator with EF-hand domain 1)
- CHRNB2 (cholinergic receptor nicotinic beta 2 subunit)
- CIC (capicua transcriptional repressor)
- CIDEB (cell death inducing DFFA like effector b)
- CLBA1 (clathrin binding box of aftiphilin containing 1)
- CLCN6 (Cl-/H+ antiporter 6)
- CLIP4 (CAP-Gly domain containing linker protein family member 4)
- CLSTN2 (calsyntenin 2)
- CRIP1 (cysteine rich protein 1)
- CRLF1 (cytokine receptor like factor 1)
- CSF1R (colony stimulating factor 1 receptor)
- CTSF (cathepsin F)
- CYP2B7P (cytochrome P450 family 2 subfamily B member 7, pseudogene)
- DBF4B (DBF4B-CDC7 kinase regulatory subunit)
- DOK5 (docking protein 5)
- DRD1 (dopamine receptor D1)
- EPHB6 (EPH receptor B6)
- EPN1 (epsin 1)
- FGF6 (fibroblast growth factor 6)
- FKBP1B (FKBP prolyl isomerase 1B)
- GABRA2 (gamma-aminobutyric acid type A receptor subunit alpha2)
- GABRR2 (gamma-aminobutyric acid type A receptor subunit rho2)
- GASK1B (golgi associated kinase 1B)
- GFI1 (growth factor independent 1 transcriptional repressor)
- GPR157 (G protein-coupled receptor 157)
- GPR176 (G protein-coupled receptor 176)
- GPR3 (G protein-coupled receptor 3)
- HAMP (hepcidin antimicrobial peptide)
- HDAC7 (histone deacetylase 7)
- HMHB1 (histocompatibility minor HB-1)
- HOXD11 (homeobox D11)
- HYI (hydroxypyruvate isomerase (putative))
- IBSP (integrin binding sialoprotein)
- IGSF6 (immunoglobulin superfamily member 6)
- IL2 (interleukin 2)
- KDM8 (lysine demethylase 8 (putative))
- LINC00597 (long independently transcribed non-coding RNA 597)
- LPAR4 (lysophosphatidic acid receptor 4)
- LTBP2 (latent transforming growth factor beta binding protein 2)
- MANBA (mannosidase beta)
- MBIP (MAP3K12 binding inhibitory protein 1)
- MNX1 (motor neuron and pancreas homeobox 1)
- MYL5 (myosin light chain 5)
- NACA2 (nascent polypeptide associated complex subunit alpha 2)
- NTF3 (neurotrophin 3)
- OCA2 (OCA2 melanosomal transmembrane protein)
- OR1G1 (olfactory receptor family 1 subfamily G member 1)
- PCDHA5 (protocadherin alpha 5)
- PDE6C (phosphodiesterase 6C)
- PDK4 (pyruvate dehydrogenase kinase 4)
- PIK3R2 (phosphoinositide-3-kinase regulatory subunit 2)
- PLXNB3 (plexin B3)
- POU4F2 (POU class 4 homeobox 2)
- PRSS53 (serine protease 53)
- PYHIN1 (pyrin and HIN domain family member 1)
- RAB3D (RAB3D, member RAS oncogene family)
- REM1 (RRAD and GEM like GTPase 1)
- RHBDD3 (rhomboid domain containing 3)
- RHOBTB2 (Rho related BTB domain containing 2)
- RIN1 (Ras and Rab interactor 1)
- RNF125 (ring finger protein 125)
- RNF2 (ring finger protein 2)
- RNF43 (ring finger protein 43)
- RRH (retinal pigment epithelium-derived rhodopsin homolog)
- S100A2 (S100 calcium binding protein A2)
- S100A7 (S100 calcium binding protein A7)
- S100A9 (S100 calcium binding protein A9)
- SAG (S-antigen visual arrestin)
- SETD1B (SET domain containing 1B, histone lysine methyltransferase)
- SLC12A8 (solute carrier family 12 member 8)
- SLC67A1-AS (SLC67A1 antisense RNA)
- SSTR5 (somatostatin receptor 5)
- STAB2 (stabilin 2)
- TAF15 (TATA-box binding protein associated factor 15)
- TEP1 (telomerase associated protein 1)
- TMEM53 (transmembrane protein 53)
- TMEM8B (transmembrane protein 8B)
- TTLL1 (TTL family tubulin polyglutamylase complex subunit L1)
- USP20 (ubiquitin specific peptidase 20)
- USP27X (ubiquitin specific peptidase 27 X-linked)
- VASH2 (vasohibin 2)
- VPS9D1 (VPS9 domain containing 1)
- WNT10B (Wnt family member 10B)
- XDH (xanthine dehydrogenase)
- YY2 (YY2 transcription factor)
- ZBTB48 (zinc finger and BTB domain containing 48)
- ZNF350 (zinc finger protein 350)
- ZNF532 (zinc finger protein 532)
- ZNF574 (zinc finger protein 574)
- ZNF606 (zinc finger protein 606)
- ZNF747 (zinc finger protein 747)

Gene set: thioperamide-5635
